Organism: Homo sapiens
Source: Enrichr library Proteomics Drug Atlas 2023
Set type: proteins whose abundance changes after treatment with a compound
Resource: https://www.nature.com/articles/s41587-022-01539-0

Up-regulated or higher (145):
NR1D2, SIRT7, UBE2D3, NEDD8, PBX3, TRIM29, PIGH, ABCC9, CNBP, DEPTOR, DNAH5, HNRNPK, PDCD6, TBC1D32, EIF5A2, GNB1, EPB41L4B, CDK2AP1, ARL4C, HECA, RUNDC1, SKIL, SLC30A9, CPSF3, MAT1A,
MYNN, DIPK1B, EIF4A1, ZFP36, CFAP57, TIGD5, POLD2, GRHL1, ZNF184, RPS21, ZCRB1, FKBP1A, ZNF205, ZNF34, GNG5, NECAP1, MKS1, AREL1, NOS3, PAFAH1B2, EHF, ZNF226, IMMP2L, FANCM, ALKBH7,
PROSER3, ABCA13, COX4I1, SLC41A1, DDTL, WDR54, MAST3, KMT2B, SNRPD1, PPP2R2B, ALDH1A1, CILP2, OSBPL7, BBS10, BRCC3, FAM241B, MANEAL, TMEM63A, SLC7A6, AEBP2, YBX3, ZNF724, THOC3, TRMT2B, CHCHD6,
PPTC7, ZNF749, ELAVL1, RNF145, VAV1, UNC13A, BAHCC1, FBN3, WDR20, RUFY3, TMEM179B, AGTPBP1, CPLANE1, PKM, THAP11, ZNF414, FKBP4, SLC16A10, HPS4, ABHD17C, POLA2, NOP10, AZIN1, PLSCR1, TUB,
LRRC7, EIF4EBP1, CHCHD4, MICOS10, HMBOX1, COL1A2, SLC39A11, BDP1, TMC4, UBIAD1, HAUS8, SPAG17, ARL16, DZIP3, ACTBL2, COPZ1, TPRKB, SFMBT1, HSBP1, TIPIN, KLHL15, MXRA7, DOHH, NDUFAF6, CXXC5,
BCL2L12, TIMM9, WWC3, BSG, ING2, LIN7A, TTLL4, H1-4, DAD1, ZC3H12A, CLN3, TYMS, OCIAD1, ZFP37, VIM, POLR2H, ZNF296, ZBTB25, ASB7, RAB40C

Down-regulated or lower (142):
- AAMDC (adipogenesis associated Mth938 domain containing)
- ABCF1 (ATP binding cassette subfamily F member 1)
- ABRACL (ABRA C-terminal like)
- ABTB1 (ankyrin repeat and BTB domain containing 1)
- ACTN3 (actinin alpha 3)
- ADCK1 (aarF domain containing kinase 1)
- ADGRA3 (adhesion G protein-coupled receptor A3)
- ADIRF (adipogenesis regulatory factor)
- AKR1C3 (aldo-keto reductase family 1 member C3)
- ALG10B (ALG10 alpha-1,2-glucosyltransferase B)
- ARHGEF10L (Rho guanine nucleotide exchange factor 10 like)
- ATP2C2 (ATPase secretory pathway Ca2+ transporting 2)
- ATP6V1F (ATPase H+ transporting V1 subunit F)
- AZI2 (5-azacytidine induced 2)
- B3GNT3 (UDP-GlcNAc:betaGal beta-1,3-N-acetylglucosaminyltransferase 3)
- BLOC1S3 (biogenesis of lysosomal organelles complex 1 subunit 3)
- BMPR2 (bone morphogenetic protein receptor type 2)
- BORCS6 (BLOC-1 related complex subunit 6)
- BTBD3 (BTB domain containing 3)
- CARHSP1 (calcium regulated heat stable protein 1)
- CASP9 (caspase 9)
- CCDC102A (coiled-coil domain containing 102A)
- CCDC66 (coiled-coil domain containing 66)
- CCDC97 (coiled-coil domain containing 97)
- CCN2 (cellular communication network factor 2)
- CD63 (CD63 molecule)
- CDKN1B (cyclin dependent kinase inhibitor 1B)
- CECR2 (CECR2 histone acetyl-lysine reader)
- CELSR2 (cadherin EGF LAG seven-pass G-type receptor 2)
- CHST15 (carbohydrate sulfotransferase 15)
- CNPY2 (canopy FGF signaling regulator 2)
- CPEB3 (cytoplasmic polyadenylation element binding protein 3)
- CREB3L2 (cAMP responsive element binding protein 3 like 2)
- CRIM1 (cysteine rich transmembrane BMP regulator 1)
- CRLF1 (cytokine receptor like factor 1)
- CSNK1G3 (casein kinase 1 gamma 3)
- CTSL (cathepsin L)
- DAP (death associated protein)
- DCTPP1 (dCTP pyrophosphatase 1)
- DNAJB9 (DnaJ heat shock protein family (Hsp40) member B9)
- DOCK11 (dedicator of cytokinesis 11)
- DRC4 (dynein regulatory complex subunit 4)
- ELFN1 (extracellular leucine rich repeat and fibronectin type III domain containing 1)
- ENOX2 (ecto-NOX disulfide-thiol exchanger 2)
- EPS15 (epidermal growth factor receptor pathway substrate 15)
- ERICH5 (glutamate rich 5)
- F13A1 (coagulation factor XIII A chain)
- F8A1 (coagulation factor VIII associated 1)
- FBXL3 (F-box and leucine rich repeat protein 3)
- FLII (FLII actin remodeling protein)
- FN1 (fibronectin 1)
- FSTL3 (follistatin like 3)
- GALNS (galactosamine (N-acetyl)-6-sulfatase)
- GEM (GTP binding protein overexpressed in skeletal muscle)
- GINM1 (glycosylated integral membrane protein 1)
- GRAMD2B (GRAM domain containing 2B)
- HBA1 (hemoglobin subunit alpha 1)
- HHEX (hematopoietically expressed homeobox)
- IER5L (immediate early response 5 like)
- IL6ST (interleukin 6 cytokine family signal transducer)
- ITM2B (integral membrane protein 2B)
- KDM6B (lysine demethylase 6B)
- KITLG (KIT ligand)
- KLF3 (KLF transcription factor 3)
- LAMP2 (lysosome associated membrane protein 2)
- LGALS3 (galectin 3)
- LMCD1 (LIM and cysteine rich domains 1)
- LYST (lysosomal trafficking regulator)
- MBP (myelin basic protein)
- MED31 (mediator complex subunit 31)
- MFAP3 (microfibril associated protein 3)
- MFAP3L (microfibril associated protein 3 like)
- MINDY4 (MINDY lysine 48 deubiquitinase 4)
- NDFIP1 (Nedd4 family interacting protein 1)
- NDFIP2 (Nedd4 family interacting protein 2)
- NOP16 (NOP16 nucleolar protein)
- NR2C1 (nuclear receptor subfamily 2 group C member 1)
- NRIP1 (nuclear receptor interacting protein 1)
- OSTF1 (osteoclast stimulating factor 1)
- PCMTD1 (protein-L-isoaspartate (D-aspartate) O-methyltransferase domain containing 1)
- PCSK9 (proprotein convertase subtilisin/kexin type 9)
- PECR (peroxisomal trans-2-enoyl-CoA reductase)
- PEX19 (peroxisomal biogenesis factor 19)
- PKD2 (polycystin 2, transient receptor potential cation channel)
- PKHD1 (PKHD1 ciliary IPT domain containing fibrocystin/polyductin)
- PLEKHG1 (pleckstrin homology and RhoGEF domain containing G1)
- PMFBP1 (polyamine modulated factor 1 binding protein 1)
- PPP1R2B (PPP1R2 family member B)
- PPP2R5B (protein phosphatase 2 regulatory subunit B'beta)
- PRAF2 (PRA1 domain family member 2)
- PRNP (prion protein (Kanno blood group))
- PSAP (prosaposin)
- RASSF2 (Ras association domain family member 2)
- RBX1 (ring-box 1)
- RNASET2 (ribonuclease T2)
- RNF19B (ring finger protein 19B)
- RPE (ribulose-5-phosphate-3-epimerase)
- RUSC2 (RUN and SH3 domain containing 2)
- RWDD3 (RWD domain containing 3)
- S100A11 (S100 calcium binding protein A11)
- S100A4 (S100 calcium binding protein A4)
- SEC61B (SEC61 translocon subunit beta)
- SEMA3B (semaphorin 3B)
- SEMA4G (semaphorin 4G)
- SERINC5 (serine incorporator 5)
- SERPINE1 (serpin family E member 1)
- SH2B3 (SH2B adaptor protein 3)
- SIGIRR (single Ig and TIR domain containing)
- SMARCD3 (SWI/SNF related BAF chromatin remodeling complex subunit D3)
- SOS2 (SOS Ras/Rho guanine nucleotide exchange factor 2)
- SPINT2 (serine peptidase inhibitor, Kunitz type 2)
- SPRED2 (sprouty related EVH1 domain containing 2)
- SPTA1 (spectrin alpha, erythrocytic 1)
- SRRD (SRR1 domain containing)
- STK17B (serine/threonine kinase 17b)
- STMN2 (stathmin 2)
- STOML1 (stomatin like 1)
- TAF10 (TATA-box binding protein associated factor 10)
- TAF4B (TATA-box binding protein associated factor 4b)
- TCP11L1 (t-complex 11 like 1)
- TFAP2E (transcription factor AP-2 epsilon)
- TFDP2 (transcription factor Dp-2)
- TIMM13 (translocase of inner mitochondrial membrane 13)
- TIMM17A (translocase of inner mitochondrial membrane 17A)
- TMEM106C (transmembrane protein 106C)
- TMEM237 (transmembrane protein 237)
- TMOD1 (tropomodulin 1)
- UBAP1 (ubiquitin associated protein 1)
- ULK1 (unc-51 like autophagy activating kinase 1)
- UXS1 (UDP-glucuronate decarboxylase 1)
- WNT10B (Wnt family member 10B)
- XRCC5 (X-ray repair cross complementing 5)
- ZBTB47 (zinc finger and BTB domain containing 47)
- ZDHHC23 (zDHHC palmitoyltransferase 23)
- ZFHX4 (zinc finger homeobox 4)
- ZMYM5 (zinc finger MYM-type containing 5)
- ZNF263 (zinc finger protein 263)
- ZNF428 (zinc finger protein 428)
- ZNF616 (zinc finger protein 616)
- ZNF623 (zinc finger protein 623)
- ZNF646 (zinc finger protein 646)
- ZZZ3 (zinc finger ZZ-type containing 3)

Set: Asarone
